Organism: Homo sapiens
Source: Harmonizome dataset LINCS L1000 CMAP Signatures of Differentially Expressed Genes for Small Molecules
Set type: small molecule perturbation
Association: gene-small molecule associations by differential expression of gene following small molecule perturbation
Measurement: gene expression by L1000 assay

Increased expression (46):
1060P11.3, ADAM10, ANPEP, APOBEC3B, AZGP1, BEX1, CBR3, CCNG2, CEACAM6, CFB, CLDN10, CTSE, DEFB1, EEF1A2, FKBP5, GLUL, H1-10, LCN2, LDLR, MB, MEIS2, MTSS1, MUC4, MUC5B, NEAT1,
NEFH, NFIL3, NPTX2, PADI2, PDZK1IP1, PLA2G2A, PMP22, PROM1, RGS2, ROBO1, RPS4Y1, S100A14, S100P, SFRP1, SNAP25, SYNGR3, TFF1, TLE4, TMT1A, TNNT1, TSC22D3

Decreased expression (29):
ADRB2, ALDH1A3, CCND1, CDK5R1, E2F5, EGR2, EREG, FOSL1, G0S2, GLS, GUCY1A1, IL1B, INHBA, ISG15, JUN, MET, PIK3R1, PLAU, PTGDS, SATB1, SERPINE1, SFRP4, SNRPE, SPAG4, SRSF11,
STAT1, TFAP2B, TPD52L1, XIST

Gene set: BRD-K50140147_NVP-TAE684_MCF10A_3_h_3.33_um
